# Foxp3 Knockin mouse GSE2389 sample 2950

Organism: Mus musculus
Source: Enrichr library Gene Perturbations from GEO
Set type: genes differentially expressed after knockdown, knockout, mutation or overexpression of the named gene
Resource: http://www.ncbi.nlm.nih.gov/geo/

Up-regulated or higher (349):
1200016E24RIK, Abracl, Acot10, Acot9, Actb, Actg1, ADSS, AI467606, AI504432, AI790276, Anp32b, Antkmt, Arhgap25, Arhgdib, Arl5a, Arl6ip1, Arpc3, Ass1, Atp11b, Atp5f1a, Atp6v1d, AU020206, Aven, AW112010, B2m,
Batf, BC094435, Birc2, Birc3, Capg, Capn2, Capza1, Capza2, Casp8, Ccndbp1, Ccr6, Ccs, Cd2, Cd27, Cd3d, Cd48, Cd5, Cd6, Cd83, Cd96, Cdc42se2, Cdipt, Chd3, Cish, Clk1,
Clptm1l, Cnn2, Cntd1, Commd4, Coro1a, Coro1b, Coro2a, Cox17, Cox7a2l, Crip1, Crlf3, Cst7, Ctla4, Ctse, Ctss, Cxcr3, Cyb5a, Cyba, Cyfip1, Cytip, Dazap2, Ddx5, Dek, Dennd5a, Dnajc8,
Dnajc9, Dock2, Dusp1, Dusp4, Ecm1, Edem1, Eef1a1, Eif4e3, Elovl5, Eno3, Ephx1, Fam107b, Fam169b, Fermt3, Fnta, Fos, Foxp3, Frmd6, Fyb1, Gbp10, Gbp2b, Gbp3, Gbp6, Gbp7, Gdpd3,
Gimap3, Gimap4, Gimap7, Gimap8, Gimap9, Glrx, Glud1, Gm16374, Gm19579, Gm2897, Gm3579, Gm4076, Gnai2, Gpi1, Gpr83, Gpx4, Gsta4, Gvin1, H2-D1, H2-K1, H2-Q6, H2-Q7, H2-T23, H2ac23, H2az1,
Hacd3, Haus3, Hcls1, Hdac1, Heca, Hectd1, Helz2, Hif1a, Hint1, Hk1, Hnrnpll, Hopx, Icos, Ifi209, Ifi27l2a, Ift80, Igflr1, Igtp, Iigp1, Ikzf2, Il2ra, Il2rg, Inpp4b, Irf1, Irgm2,
Isg20, Itga6, Itgae, Itgb2, Itgb7, Itih5, Itm2b, Itm2c, Izumo1r, Jpt1, Junb, Kat2b, Klhl6, Klrg1, Laptm5, Lclat1, Lgals1, LOC100044627, LOC100504949, LOC381765, LOC665506, Lrig1, Lrp10, Lrrc8c, Lsp1,
Ltb, Ly6a, Ly6e, M6pr, Map1lc3b, Mcl1, Mdfic, Mdh1, Mdh2, Mgst2, Mki67, Mndal, Mppe1, Ms4a6b, Mtmr9, Myl6, Nmi, Myo1g, Ncf4, Ndfip1, Ndufa1, Ndufs1, Ndufv2, Nfkb1, Nfkbia,
Ngly1, Niban1, Nrn1, Nrp1, Nsmce1, Nt5e, Oaz1, Oaz1-ps, Oga, P2ry10, Paip2, Park7, Parp9, Pfn1, Pgrmc1, Pim1, Pisd-ps1, Pkm, Plaat3, Plp2, Pnp, Ppia, Ppib, Ppm1b, Ppm1m,
Ppp1ca, Prg4, Prkch, Prr13, Psenen, Psmc3, Ptger4, Ptma, Ptp4a2, Ptprc, Ptprcap, Rab8b, Rabgap1l, Rac1, Rac2, Rap1b, Rbl2, Rbm3, Reep5, Reps1, Resf1, Retreg1, Rgs1, Rgs10, Rhoh,
Rilpl2, Rnaset2b, Rpl27a, Rpl39-ps1, Rplp1, Rps11, Rps15a, Rps27a, Rps29, Rps6ka1, Rps7, Rtraf, S100a10, S100a11, S100a4, S100a6, Samd9l, Samhd1, Sar1b, Saraf, Sash3, Sdf2, Sdf4, Sell, Selplg,
Sla, Septin9, Serpina3g, Sesn1, Sh2d1a, Sh3bgrl, Shisa5, Sigirr, Sin3b, Slc28a2, Slc2a3, Smc4, Smpdl3a, Snx18, Snx2, Snx3, Spata13, Spcs2, Sptan1, Srgn, Srsf5, St6gal1, St8sia4, Stat1, Sting1,
Stk10, Supt4b, Swap70, Sytl2, Tank, Tap2, Tapbp, Tbc1d10c, Tceal9, Tcp11l2, Tcra, Tgfbr1, Tiam1, Tlr1, Tmem64, Tmsb10, Tmsb4x, Tnfrsf13b, Tnfrsf18, Tnfrsf1b, Tnfrsf4, Tnfrsf9, Tnip1, Lcp1, Tpm4,
Tpr, Tpt1, Traf3ip3, Trav9d-3, Trim59, Trp53inp1, Tspan13, Tvp23b, Txnip, Ubald2, Ubb-ps, Ube2d2a, Ube2h, Ubl3, Ubxn1, Upf3b, Vamp8, Vasp, Vcp, Vim, Vps28, Wdr82, Wnk1, Xpo6

Down-regulated or lower (251):
1200015M12Rik, 3930401B19Rik, A130040M12Rik, Acp5, Acsl5, AI661384, Akr1b1, Aldoa, Als2cl, Anp32e, Apol7b, Appl2, Arl4c, Atp5pb, Bccip, Btla, C1qbp, Ca2, Cacybp, Cbfb, Ccnd2, Ccnl1, Ccr7, Cct2, Cct5,
Cct6a, Cct7, Cct8, Cd52, Cd74, Cdk2ap1, Chchd2, Chordc1, Ctnnbl1, Cxcr6, Cyc1, Dapl1, Ddx39a, Ddx3x, Dennd2d, Dgka, Dhx15, Dkc1, Dnaja1, E430024C06RIK, Eef1b2, Eif2s1, Eif2s2, Eif3a, Eif3g,
Eif3i, Eif5, Eif5a, Emb, Emg1, Enc1, Ero1a, Evi2b, Exosc7, Fam78a, Fau, Fbl, Gar1, Gcsh, Cycs, Gm10268, Gm10269, Gm11346, Gm11847, Gm12191, Gm16409, GM19420, GM20253, Gm5643, Gm6788,
Gm8225, Gmfg, Gnl2, Gnl3, Gramd1a, Gtf2i, H2-Aa, H2-Eb1, Hba-a2, Hbb-b1, Hdac2, Hmgn1, Hnrnpa1, Hsdl1, Hsp90aa1, Hspa1a, Hspa1b, Hspa5, Hspa8, Hspa9, Hspd1, Hspe1, Hsph1, Icam2, Id2,
Ier2, Ifng, Igfbp4, Igha, Ighg, Igkv6-23, Igkv8-30, Iglc2, Iglc3, Ikzf1, Il18r1, Il21, Il7r, Itm2a, Jchain, Jun, Lat, Lef1, LOC100048552, LOC100503055, LOC630855, Ltv1, Ly6c1, Lyar, Mars1,
Mcm5, Mettl9, Morf4l2, Ms4a4c, Mylip, Nars1, Ndufb5, Nme1, Nme2, Nolc1, Nop10, Nop56, Nop58, Npm1, Nucleolin, Nudc, Odc1, P4hb, Paics, Pcna, Pde3b, Pebp1, Pgam1, Pou2af1, Ppa1,
Ppid, Ppm1g, Prpf19, Qdpr, Ran, Ranbp1, Rbis, Rbmxl1, Rflnb, Rnf167, Rnf19a, Rpl10, Rpl11, Rpl12, Rpl13a, Rpl14, Rpl14-ps1, Rpl17-ps10, Rpl18, Rpl18a, Rpl21, Rpl22l1, Rpl23, Rpl28, Rpl3,
Rpl31-ps12, Rpl31-ps17, Rpl35, Rpl35a, Rpl36, Rpl36al, Rpl37a, Rpl38, Rpl41, Rpl6, Rpl7a, Rpl8, Rpl9, Rplp0, Rplp2, Rps12, Rps13, Rps16-ps2, Rps17, Rps18-ps6, Rps19, Rps21, Rps24, Rps25, Rps26,
Rps5, Rps8, Rrp15, Rrs1, Rsl1d1, Satb1, Selenop, Serbp1, Set, Sgk1, Slc20a1, Slfn1, Slfn2, Slfnlnc, Snhg1, Snhg8, Snord47, Snrpa1, Snrpb, Snrpe, Snrpg, Sptssa, Srm, Srsf7, Stk26,
Stt3b, Tcf7, Tcp1, Tdrp, Tgfbr2, Tgfbr3, Tgtp1, Thy1, Timm23, Tipin, Tmem176b, Tmem71, Tmem9b, Tomm20, Tprg1l, Trgv3, Tsr1, Ttc13, Tuba1a, Tuba4a, Ube2d3, Ube2e1, Uba52, Uchl3, Utp20,
Ybx1

Study: GSE2389
